Silenced gene: ZMYM1
Species: Homo sapiens
Database: CM4AI KOLF21J CRISPRi Gene Perturbation Atlas, Harmonizome

Up-regulated genes (232):
SPIN2B, NECAB2, HPF1, MAEL, SLC6A18, RASGRP4, ZFHX4, AKR1C1, HBE1, MRPL18, ALDH3B1, RHAG, MZB1, DCUN1D2, AADACL4, SMCP, EPPIN, LRCH1, FAM228A, IGLON5, PRG4, RHOXF2, TPM2, ALDOC, SYTL4,
SLC22A25, CRB1, LURAP1L, TRPA1, PGM2, C5AR2, RGS4, PCDHB11, TBX15, GHR, ALDH3A2, COL4A2, CKM, CNOT4, TMEM143, POTEF, MYOCOS, GPX6, ROPN1, SI, ASH2L, CHTF8, FAM9C, NRGN, SLC18B1,
MST1, ZC3H12D, WFDC11, CHD7, CEACAM21, STX16, RBP4, SLC22A13, CELF3, GADL1, NFIX, GSTA1, IGSF22, PTPN7, ZNF665, C1QBP, KCNT1, SCRT1, S100G, LSMEM1, SPHKAP, LCN10, SLC22A6, TG, ERVV-2,
HSD11B1, NPFFR1, PLA2G5, LIX1, PCP2, NR1I3, GRIN3A, GPR35, SH3BP1, CAPS, SYT15, CDR2, FBXO40, ODF1, TRIM34, ANKRD2, C9, GLUD2, THTPA, NALCN, PXMP2, CD8B2, ZNG1E, PPP2R2B, HAL,
VWC2L, SLC45A4, C10orf67, PNOC, MESP1, HLA-DQB2, TMEM230, CFAP184, OR2T8, OTOR, MROH5, FAM9B, TAF7L, PHOSPHO1, OR2F1, SGK2, CCDC92, KRTAP5-11, RDH8, IL5RA, NDRG1, TAS2R3, ZBBX, FKBPL, GARIN5B,
LSR, DEPP1, FRG2C, ALOX15, GRIA2, ADCYAP1, SLC37A2, KCNA7, SPDYE13, CBLN3, ROMO1, CREG2, ETV5, PODXL2, SLC26A5, POF1B, SPINT3, PPY, RIMBP2, DCTN4, KIF6, ZNF704, HAPLN2, TASOR2, GBP3,
TTLL9, COL10A1, IL9R, IZUMO3, BAZ1B, DDC, WNT6, GPR142, MLN, GIMAP4, NFE2, JRK, EFCAB3, RPS25, OVCH1, TPBGL, ZNF780A, TIGD5, LRRC55, PHF23, PRR35, TBC1D9B, OR1A1, SERPINB2, PRSS55,
DNASE1L2, STARD6, CD22, NIPSNAP3A, ARSL, FAM3D, TTC36, OR10G3, FOXD1, KCNA5, H2AC14, KRT17, CCDC28B, ATP1A1, ZNF146, CCN5, SFTPD, HKDC1, MSANTD1, MUC20, PTP4A1, OR52E5, PCDHA7, TMEM45B, CLNK,
DRC1, ALDH3A1, CLDN16, PRSS22, DAAM1, EGR2, MCCD1, PDZRN4, PI16, STEAP4, TLR8, MINDY4B, TRIM75, PLA2G2C, IL12A, HPD, SAFB2, HTR5A, CSNK2A3, RPS26, TMEM87B, SPMIP11, SPMIP10, OR52D1, EOMES,
CD3G, TMEM196, EXOC1L, THAP12, SMG8, LYG2, FAM43B
